# LJP006 HME1 24H-AZD-8055-0.37

Organism: Homo sapiens
Source: Enrichr library LINCS L1000 Chem Pert
Set type: genes differentially expressed after treatment with a drug or compound
Resource: https://clue.io/

Up-regulated or higher (123):
- DUSP22 (dual specificity phosphatase 22)
- SOX4 (SRY-box transcription factor 4)
- GPX4 (glutathione peroxidase 4)
- HDAC9 (histone deacetylase 9)
- IGBP1 (immunoglobulin binding protein 1)
- LMOD1 (leiomodin 1)
- DUSP4 (dual specificity phosphatase 4)
- PLPP2 (phospholipid phosphatase 2)
- SNHG32 (small nucleolar RNA host gene 32)
- ZNF277 (zinc finger protein 277)
- IDS (iduronate 2-sulfatase)
- CD55 (CD55 molecule (Cromer blood group))
- PTPN2 (protein tyrosine phosphatase non-receptor type 2)
- EIF3E (eukaryotic translation initiation factor 3 subunit E)
- ETHE1 (ETHE1 persulfide dioxygenase)
- CTSA (cathepsin A)
- TANK (TRAF family member associated NFKB activator)
- RETREG2 (reticulophagy regulator family member 2)
- KIZ (kizuna centrosomal protein)
- HLA-DPA1 (major histocompatibility complex, class II, DP alpha 1)
- GPRC5B (G protein-coupled receptor class C group 5 member B)
- ITPR3 (inositol 1,4,5-trisphosphate receptor type 3)
- NBR1 (NBR1 autophagy cargo receptor)
- BTF3 (basic transcription factor 3)
- VWF (von Willebrand factor)
- DOCK9 (dedicator of cytokinesis 9)
- RNASET2 (ribonuclease T2)
- NPC1 (NPC intracellular cholesterol transporter 1)
- EGFR (epidermal growth factor receptor)
- JAG1 (jagged canonical Notch ligand 1)
- MET (MET proto-oncogene, receptor tyrosine kinase)
- TGFB2 (transforming growth factor beta 2)
- RNMT (RNA guanine-7 methyltransferase)
- RPL31 (ribosomal protein L31)
- SRPX (sushi repeat containing protein X-linked)
- ATP9A (ATPase phospholipid transporting 9A)
- RPS6KA2 (ribosomal protein S6 kinase A2)
- LXN (latexin)
- VAT1 (vesicle amine transport 1)
- CIRBP (cold inducible RNA binding protein)
- MTSS1 (MTSS I-BAR domain containing 1)
- LGALS3 (galectin 3)
- MXI1 (MAX interactor 1, dimerization protein)
- MYC (MYC proto-oncogene, bHLH transcription factor)
- CDK5RAP3 (CDK5 regulatory subunit associated protein 3)
- MYL9 (myosin light chain 9)
- GAB2 (GRB2 associated binding protein 2)
- HMGA2 (high mobility group AT-hook 2)
- TPM1 (tropomyosin 1)
- IRS2 (insulin receptor substrate 2)
- MAFF (MAF bZIP transcription factor F)
- PLEKHA5 (pleckstrin homology domain containing A5)
- SPATA20 (spermatogenesis associated 20)
- TFPI2 (tissue factor pathway inhibitor 2)
- SQSTM1 (sequestosome 1)
- BHLHE41 (basic helix-loop-helix family member e41)
- PKD1P1 (polycystin 1, transient receptor potential channel interacting pseudogene 1)
- CFD (complement factor D)
- LAMA3 (laminin subunit alpha 3)
- IRS1 (insulin receptor substrate 1)
- RBPMS (RNA binding protein, mRNA processing factor)
- ABCG1 (ATP binding cassette subfamily G member 1)
- IGF2BP2 (insulin like growth factor 2 mRNA binding protein 2)
- EPAS1 (endothelial PAS domain protein 1)
- EIF3G (eukaryotic translation initiation factor 3 subunit G)
- TIMP2 (TIMP metallopeptidase inhibitor 2)
- IGF1R (insulin like growth factor 1 receptor)
- LAMB3 (laminin subunit beta 3)
- F2RL1 (F2R like trypsin receptor 1)
- CDKN1C (cyclin dependent kinase inhibitor 1C)
- SERPINA5 (serpin family A member 5)
- CERT1 (ceramide transporter 1)
- NPDC1 (neural proliferation, differentiation and control 1)
- TPP1 (tripeptidyl peptidase 1)
- IGF2R (insulin like growth factor 2 receptor)
- TNFSF10 (TNF superfamily member 10)
- LAMC2 (laminin subunit gamma 2)
- SYNE3 (spectrin repeat containing nuclear envelope family member 3)
- SAMD4A (sterile alpha motif domain containing 4A)
- GPR137B (G protein-coupled receptor 137B)
- LOC100505650
- ANXA4 (annexin A4)
- FXR1 (FMR1 autosomal homolog 1)
- IL1B (interleukin 1 beta)
- ABCC5 (ATP binding cassette subfamily C member 5)
- SGK1 (serum/glucocorticoid regulated kinase 1)
- G0S2 (G0/G1 switch 2)
- LETMD1 (LETM1 domain containing 1)
- TFPI (tissue factor pathway inhibitor)
- IFITM1 (interferon induced transmembrane protein 1)
- EIF4B (eukaryotic translation initiation factor 4B)
- CUTA (cutA divalent cation tolerance homolog)
- RGS10 (regulator of G protein signaling 10)
- CD14 (CD14 molecule)
- CPD (carboxypeptidase D)
- RRAGD (Ras related GTP binding D)
- AHNAK (AHNAK nucleoprotein)
- H2AC25 (H2A clustered histone 25)
- ABCA1 (ATP binding cassette subfamily A member 1)
- ST6GALNAC2 (ST6 N-acetylgalactosaminide alpha-2,6-sialyltransferase 2)
- ANXA1 (annexin A1)
- SOD2 (superoxide dismutase 2)
- NOP53 (NOP53 ribosome biogenesis factor)
- POLR1D (RNA polymerase I and III subunit D)
- ST13 (ST13 Hsp70 interacting protein)
- EIF3D (eukaryotic translation initiation factor 3 subunit D)
- NCF2 (neutrophil cytosolic factor 2)
- MME (membrane metalloendopeptidase)
- RPL36 (ribosomal protein L36)
- LIMS1 (LIM zinc finger domain containing 1)
- GRN (granulin precursor)
- RND3 (Rho family GTPase 3)
- TGFBR2 (transforming growth factor beta receptor 2)
- CD44 (CD44 molecule (IN blood group))
- HEXB (hexosaminidase subunit beta)
- SLC25A6 (solute carrier family 25 member 6)
- AKAP12 (A-kinase anchoring protein 12)
- AMIGO2 (adhesion molecule with Ig like domain 2)
- HBP1 (HMG-box transcription factor 1)
- ABCC3 (ATP binding cassette subfamily C member 3)
- PABPC4 (poly(A) binding protein cytoplasmic 4)
- DNAJB2 (DnaJ heat shock protein family (Hsp40) member B2)
- DIAPH2 (diaphanous related formin 2)

Down-regulated or lower (166):
ACAT2, ADI1, AK1, AKAP7, AKR1B10, APOBEC3B, AQP3, ARPC5L, ASCL1, ASF1B, ASPM, ATAD2, AURKA, AURKB, BIRC5, BNIP3, BUB1, CBR3, CCL19, CCNA2, CCNF, CDC20, CDC25A, CDC6, CDC7,
CDCA3, CDCA8, CDH1, CDK1, CDKN3, CENPA, CENPE, CENPU, CEP55, CHORDC1, CIT, CKAP2, CKS1B, CKS2, CMC2, COL5A1, CSTA, CTPS1, CXCL12, CYCS, CYP51A1, DAG1, DBF4, DCXR, DDIT4,
DEPDC1, DHCR24, DHCR7, DLGAP5, DTL, EBP, EIF4E, ELOVL6, EMP2, ESPL1, EXO1, EXOSC9, EZH2, FASN, FDFT1, FEN1, FOXM1, GBP1, GCLM, GINS1, GINS2, GRIA2, GTSE1, H2AX, H4C3,
HAT1, HMGB2, HMGB3, HMGCS1, HMMR, HOXC6, IDI1, IGFBP2, INSIG1, ITGAE, KIF18B, KIF20A, KIF4A, KPNA2, KRT14, LDLR, LMNB1, LSM4, MAD2L1, MCAM, MCM10, MELK, MKI67, MSMO1, MYBL1,
MYBL2, MYCBP, NCAPG, NCAPG2, NCAPH, NDC80, NEIL3, NEK2, NET1, NPY, NTRK2, NUSAP1, PARP2, PBK, PCLAF, PDE4B, PDZK1IP1, PHGDH, PIMREG, PLAT, PLK1, POLE2, POSTN, PPP1R3C, PRC1,
PRKACB, PTTG1, RACGAP1, RAD51C, RET, RFC3, RFC5, RFX5, RGS1, RRM2, S100A2, SCD, SCML1, SFN, SFTPA2, SHCBP1, SKP2, SMC2, SMC4, SPC25, SPINK5, SPTSSA, SQLE, SSX2IP, SUB1,
SUV39H1, TACC3, THY1, TIMELESS, TK1, TMPO, TOP2A, TPX2, TSPAN13, TUBG1, UAP1, UBE2C, UBE2S, VRK1, YKT6, ZWINT
